Organism: Homo sapiens
Source: Harmonizome dataset LINCS L1000 CMAP CRISPR Knockout Consensus Signatures
Set type: gene perturbation
Association: gene-gene associations by differential expression of gene A following perturbation of gene B
Measurement: gene expression by L1000 assay

Increased expression (249):
CXCL9 SPRED2 CD40 ARNT2 CAV1 ADIRF PEG10 CHN1 AMDHD2 MAGEA3 COL6A2 KRT17 XIC TNS3 GPNMB NXN PPP1R3C KRT14 PLXNB2 ARG2 PLXNA1 ID1 CXCL10 INHBB ZNF395
STC1 SPTAN1 XCL1 COL15A1 IGFBP5 LOXL2 SOCS1 C1QA VWF MT1G HSPA1A SPARCL1 HIC2 TENT4A RIN2 AGRN SLC38A1 TBC1D9 VEGFA DUSP5 TSPAN4 DPP4 CLEC3B CAV2 SGCE
PCDH17 TMPRSS4 FADS3 AMOTL2 RGS16 TMEM176B COL11A1 ORC1 COL6A1 TESK1 C1QB RAMP1 H1-2 SDC4 PLA2G4A GJA1 CXCL11 RGCC SPON2 TSPAN9 SLC39A14 ENPP2 BCAT2 ID3 FRZB
IDO1 SNAI2 NUPR1 FGFR2 TNS1 ZEB1 EZR VCAM1 GSDMB CTSH PLVAP COL5A1 SIK1 HSPA4 CRYBG1 DNAJA3 HLA-DPA1 HSPA4L LRP12 TIMP3 BAD SULT1C2 HSPA6 APOB RRAS2
CST6 BIRC3 EPS8 CFH PDGFD TMEM45A ANPEP IRS1 LPCAT1 PGF GREM1 POSTN AMIGO2 PRKCI CASP10 CP CXCL13 CCL8 BCHE UCP2 STC2 MET CBS PAN2 CCNA2
EGLN3 ZNRD2 ADGRF5 JCHAIN CD55 MIR22HG SNX13 CRISPLD2 PEX2 CADM1 PIEZO1 CCL5 PFKL NEAT1 ANGPTL2 DDX3X ELOVL4 ANXA4 LAMA5 FASN CLIC2 SUPV3L1 MMP11 PLCB1 MYBL1
SLC25A1 GCH1 PLXND1 YES1 GRB7 EXOSC4 SEMA3F CXCL14 ARHGAP29 LOXL1 SLC20A1 PLK1 CSRP2 COXFA4L2 MT1E IL15RA AQP3 PDLIM4 DYNLT1 ZBTB5 FSCN1 TPTE CPE CLGN XPO7
FBXL12 SHC1 CRTAC1 ENTPD1 COL6A3 ALB FGFR3 COL1A2 BGN SLURP1 ZNF512B TPD52 RTN2 NMU KRT16 COL4A2 MAGEA12 IL32 ACTN4 GNLY GLS ANGPT2 CCL13 PLEKHM1 NAXD
SKIC2 CX3CL1 ISLR MT1X NPHP4 IGHMBP2 PHTF2 WDR13 HMOX1 RNF19B SH3GLB2 PPL FGG DGS2 MXRA7 SASH1 IGSF3 AKR1C1 TUFT1 HMGCS1 INHBE LAMB3 GBP1 MOK RBM47
PMP22 IGFBP4 IGF2BP3 PTGS2 EMP2 CALML5 GZMA AOPEP PTP4A3 CDH5 OSR2 MRPL4 SLC29A1 BCAT1 PCGF3 MMP2 SDC1 CRIM1 CCN3 HIP1R ST3GAL5 UBE2E3 CAMSAP2 PLS3

Decreased expression (250):
MAP7, SNCA, LTF, IFITM1, PAK1, SELL, LXN, CEACAM5, TCN1, CXCL8, MPO, IFITM2, GCA, GNAS, SORL1, FAR2, GPM6B, SRC, MAP2K6, PADI2, PPBP, S100A8, LEFTY1, SLC26A2, IFITM3,
SERPINA3, GUSBP3, AUTS2, GRIA2, PROM1, RARRES1, WDR7, PCSK1, ZNF652, LAPTM5, LCN2, PRKACB, FCN1, PHYH, SLC27A2, NTS, PDIA3, HBD, DLST, NEBL, AKAP7, SLC44A4, PLP1, ARID4A, TNFAIP3,
CLC, PLEKHB1, ICA1, STAT3, RPS4Y1, PRUNE2, NME4, ATP1A2, TRMT2B, CYBA, FYB1, CTSZ, AMACR, ATP8B1, FAM30A, MAP3K5, DDX11, S100A12, SLC5A6, VCAN, CEMIP, COBL, OAS2, PITX3, PRKCB,
LTA4H, MBL2, LYN, PLIN3, OLFM4, METRN, NOX1, PRKCQ, PIK3R1, SRPX2, MYB, TSPAN1, RUBCNL, ERAP2, ADD3, TUBA1A, SRPX, CERT1, SPINK2, RNASE2, SSBP2, ZBTB38, CTSS, ARL6IP5, LGALS13,
CHGB, TLE4, PMP2, EIF1AY, ALOX5AP, GALNT12, PPM1H, ATP10B, CCNG1, OAS1, LRRN3, ESRP1, MSRB2, TPD52L1, CLNS1A, TMEM47, GPR37, BCL11A, ATP2C2, LMNB1, CD52, ATP8A1, KRCC1, PTPRD, ANXA1,
SLC4A4, RGS4, HBB, ENPP4, NPR3, SFRP4, DHTKD1, ABLIM1, QDPR, S100A9, CEACAM6, AP1S2, CXCR4, CD69, DACH1, COG5, SASH3, ENDOD1, XYLT1, AKIRIN1, PCYOX1, DEPTOR, ANXA3, IKBKE, ATP1B2,
PBX1, TARBP1, ACTR2, DNAJC7, AQP4, FAM171A1, CTSG, PCLAF, LARS1, BAALC, SH3YL1, APLP1, NR1D2, CPA3, CYBB, RHOB, GLUL, TCF7, GNA14, GLIPR1, TFF1, ZNF264, FAXDC2, LY86, MMP8,
MEN1, KCNS1, DNAJC12, SERPINE2, SORBS1, PIP4K2A, SULT1B1, TCAF1, MBD1, SPRR3, MS4A3, SAMHD1, PJA2, S100P, GAPDH, OPHN1, AMPD3, CLDN10, MTARC1, ITM2A, GFAP, SORBS2, MPHOSPH8, GTPBP8, LAT2,
B4GALT6, NAMPT, CEACAM8, ABCA8, CD84, SERPINB1, CDH17, FMO4, NPIPB3, ALDH1A3, COX4I1, SCGB2A1, AAMDC, LTBP1, TREM1, GPA33, ADAM28, TMOD1, GSTO1, SLC2A3, HLA-A, MNDA, CYFIP2, IRX5, CYP4F3,
PLCB4, FTO, PHACTR4, ARPC1B, CTR9, KLF6, CYP27A1, ANXA6, SELENOP, AP1S1, ALDH5A1, PRKAR2B, NDRG2, TSPAN31, TALDO1, USH1C, RBM34, OGFOD1, USP14, DCHS1, ASCL1, ATP5MC2, HS3ST2, TXNIP, BTNL8

Set: R3HDM2
R3H domain containing 2.  (NCBI Entrez Gene Database, 22864)
Link: https://ncbi.nlm.nih.gov/gene/22864
